# hepatitis C virus related hepatocellular carcinoma UMLS CUI-C1333978 human GSE58208 sample 736

Organism: Homo sapiens
Source: Enrichr library Disease Perturbations from GEO
Set type: genes differentially expressed in disease samples or models against controls
Resource: http://www.ncbi.nlm.nih.gov/geo/

Up-regulated or higher (453):
USP11 TNFAIP2 GAA GRINA ZGPAT DAPK2 ARRB2 NFE2 RASA4CP LCK SPATA20 SLC10A3 MCM5 FAM89B POR CISH AKT1 TSLIG3C LRRC25 MAP2K3 SLC2A14 STARD3 CLK3 SLC24A3 ICAM1
LOC100128868 PVALB PLAAT1 ALOX12 P2RY13 CORO1A UQCRC1 PTOV1 IP6K1 LTBP1 TUBB SIGLEC12 WARS1 UAP1L1 SNCA G0S2 IRF1 MCM7 RNF24 GMPR ZNF324 ABCF3 LTB4R FPR1 UBL7
LINC00528 S1PR4 RHOBTB1 RABGGTA SND1-IT1 ULK1 LCN2 NUAK2 IDH2 MGAT1 TSSC4 AP1M1 NINJ1 UBE2M SLC25A39 TNFSF4 MAX CAMK2G MGLL PRR5 TMEM45A DBNL MPND FES CAPNS1
UBA7 HLX ENO2 H3C10 PRKCD CMTR1 MPP1 SLC4A1 TRANK1 RNF220 ZNF578 TCIRG1 LINC01000 MARCHF2 NUP210 GBA1 SUPT6H OLFM4 LOC388210 TUBB3 CD81 ADIPOR1 DPEP2 P2RX1 C8ORF60
CDC25B CHD3 CHKB-CPT1B TRIM21 KCNJ2 SEPTIN1 CNNM3 PSMD3 VPS37B FOS RAB1B ZAP70 ITIH4 ZYX CPNE5 GPR108 P2RX7 IL32 TREML1 MYO1F MATK CNN2 NCF1C CLUHP3 SIAH2
NAT10 HMG20B PPM1G ALDH16A1 LOC100133315 HBM HBB ARFGAP2 LPAR2 DEFA4 GNAI2 LINC01002 SELPLG ERGIC1 SLC15A3 CMTM5 HNRNPL PKM CDK11A STK10 R3HDM4 TRIM58 LY6E PISD AHSP
CSRP1 NCF1 LOC100130938 HRAS NUAK1 RBM38 CXCL16 RELT USP20 NOB1 SKIC2 HBD PRF1 NTN4 ST3GAL1 MBOAT7 BSCL2 FLJ12120 BRD2 GRAP2 TCN1 H2AC8 KIR2DS2 CENPK NRBP1
BAK1 SH2D2A ATP2A3 TSPAN4 FOSB MGAM ACADVL DDX19A LINC01088 CLLU1 MYO1G CLSTN1 WASF2 CABP5 KIAA0040 USP21 PHF1 TRBV27 WBP2 MAN1B1 AGPAT1 EIF2AK1 TMEM140 SERPING1 SPARC
MEN1 PYGB C19orf33 HDC FBXW5 LCP1 OASL PRPF8 DDX41 SLC25A11 H2BC8 LSP1 SLC61A1 TNFAIP6 FCMR CLEC1B IER3 CXXC1 SH3BGRL3 APOBEC3B MICU1 S100P CTSA LOC100506979 H2AC6
AP5B1 SENP3 WASH2P TLE5 KIR2DL2 HK3 GRB14 CHD8 BIN1 PPP1CA PNPLA6 SELP HMOX1 HPCAL1 TTYH3 BCL7B IGHG2 ANO9 CHMP1A FLJ32255 SEC24C MTURN ZNFX1 B3GAT3 MLF2
TMEM176B ANKRD22 WASHC1 LOC729732 CTSD LTF SNRPA NBEAL2 PTPRCAP MAP7D1 PLEKHO1 KEAP1 RALY FOXO3B FAHD2CP SLC44A2 LY6G5B SLC75A1 PIP4P1 CA1 XK IRF9 SH2D3C TAFAZZIN ZNF581
SLC25A28 PI4KB ITGA2B FARSA FERMT3 TMEM158 CPNE1 DYSF SLC35A4 H2BC21 NUP62 STAT3 UBE2S TMEM120A FCGRT CXCR2 PLEKHM2 EVL COPG1 TYMP RELB ATP6V0E2 PRCC H2AC18 HCK
LINC00115 POLE MLST8 CMTM2 HCLS1 ICAM3 RNF182 TSC2 AKAP19 DMTN CORO7 DHX38 ITM2C IL1B SASH3 CXCR1 PTGS1 MAD1L1 YPEL3 ACIN1 FLNA PDZK1IP1 CYP4F3 TBXAS1 GPI
STK25 ST6GALNAC2 GANAB PPM1M SNAI3 LEMD2 TAGLN2 HGS SLPI VPS39 CLN3 MCRS1 WASF3 CEACAM6 ZBTB48 TNFRSF14 ARAP1 TMEM250 RHOG DNAJB2 CEACAM8 ASMTL TRRAP P4HB ORAI1
DEFA3 CDA USF1 CDC34 POTEKP ITGB7 TRIM35 TPD52L2 SLC35D3 NOL12 PEF1 ACTN1 GRK6 CSF3R SIPA1 ARFGAP1 SMAP2 GPS1 RPS6KA1 MED15 COPS7A LOC494150 GET3 TMEM176A NRGN
DDX11L2 H2AC11 H2BC4 SLA TACC3 KIR3DL2 MAF1 GBP4 ABLIM3 ALDOA MAP4K2 CCDC137 DDIT4 CASP2 MRPS2 ASCC2 ITGA5 SLC3A2 IFNG MPO WASH3P BLCAP BRMS1 MAP4K1 TMEM115
SEC14L5 ILK LOC154761 SLC25A1 CLU NR1H2 PF4V1 AGPAT4-IT1 GRHL1 DGKA GNB2 MGAT4B RAB5C HBA1 STAT6 UBA1 KIR3DL3 TRAFD1 SELENOO ANXA6 TRIM28 PPP1R15A PDLIM1 CTDP1 PIM2
H2BC11 FFAR2 DEF6 MEPCE FXYD5 THEMIS2 ACCS TNFAIP3 TLE3 TUBB4B RHBDD2 FLAD1 TYK2 MUL1 BAP1 GP9 SH3BGRL2 ARHGEF10 ARPC4 BEND2 MMP9 TSPAN33 CCND3 ATP6AP1 AP2B1
ATP6V0D1 CDC37 ZNF276

Down-regulated or lower (147):
- ABCD2 (ATP binding cassette subfamily D member 2)
- ABCD3 (ATP binding cassette subfamily D member 3)
- AGA (aspartylglucosaminidase)
- AIFM1 (apoptosis inducing factor mitochondria associated 1)
- AKR1C3 (aldo-keto reductase family 1 member C3)
- ALDH1A1 (aldehyde dehydrogenase 1 family member A1)
- ALDH8A1 (aldehyde dehydrogenase 8 family member A1)
- ANG (angiogenin)
- APOBEC3A (apolipoprotein B mRNA editing enzyme catalytic subunit 3A)
- APPL2 (adaptor protein, phosphotyrosine interacting with PH domain and leucine zipper 2)
- ATF1 (activating transcription factor 1)
- ATP8B4 (ATPase phospholipid transporting 8B4 (putative))
- C9ORF38
- CAB39 (calcium binding protein 39)
- CAPN7 (calpain 7)
- CCT2 (chaperonin containing TCP1 subunit 2)
- CCT8 (chaperonin containing TCP1 subunit 8)
- CD33 (CD33 molecule)
- CD83 (CD83 molecule)
- CDC50A (cell division cycle 50 P4-ATPase accessory subunit A)
- CDKN1C (cyclin dependent kinase inhibitor 1C)
- CLEC10A (C-type lectin domain containing 10A)
- CLIC2 (CLIC family member 2)
- CMTM8 (CKLF like MARVEL transmembrane domain containing 8)
- CPNE3 (copine 3)
- CPQ (carboxypeptidase Q)
- CPVL (carboxypeptidase vitellogenic like)
- CTSL (cathepsin L)
- DACT1 (dishevelled binding antagonist of beta catenin 1)
- DEPDC7 (DEP domain containing 7)
- DHX9 (DExH-box helicase 9)
- DSC1 (desmocollin 1)
- DSP (desmoplakin)
- EDEM3 (ER degradation enhancing alpha-mannosidase like protein 3)
- EGR2 (early growth response 2)
- EGR3 (early growth response 3)
- EPS8 (EGFR pathway substrate 8, signaling adaptor)
- ETNK1 (ethanolamine kinase 1)
- ETS1 (ETS proto-oncogene 1, transcription factor)
- FHIT (fragile histidine triad diadenosine triphosphatase)
- FZD6 (frizzled class receptor 6)
- GABPA (GA binding protein transcription factor subunit alpha)
- GASK1B (golgi associated kinase 1B)
- GGH (gamma-glutamyl hydrolase)
- GK5 (glycerol kinase 5)
- GMCL2 (germ cell-less 2, spermatogenesis associated)
- HLA-DRB4 (major histocompatibility complex, class II, DR beta 4)
- HNRNPF (heterogeneous nuclear ribonucleoprotein F)
- HNRNPH1 (heterogeneous nuclear ribonucleoprotein H1)
- ITGA4 (integrin subunit alpha 4)
- ITGA6 (integrin subunit alpha 6)
- KANSL1L (KAT8 regulatory NSL complex subunit 1 like)
- KCTD12 (potassium channel tetramerization domain containing 12)
- KCTD3 (potassium channel tetramerization domain containing 3)
- KDM1B (lysine demethylase 1B)
- KDM5D (lysine demethylase 5D)
- KIAA1586 (KIAA1586)
- L1TD1 (LINE1 type transposase domain containing 1)
- LINC00869 (long independently transcribed non-coding RNA 869)
- LOC100132741
- LOC100505497
- LOC100506312
- LOC100506661
- LOC100506856
- LOC100507100
- LOC100507557
- LOC100509911
- LOC100510649
- LOC101928140
- LOC200772
- LOC286367
- LOC389834 (ankyrin repeat domain 57 pseudogene)
- LOC642817
- LRRC70 (leucine rich repeat containing 70)
- LYPLA1 (lysophospholipase 1)
- MALAT1 (metastasis associated lung adenocarcinoma transcript 1)
- MALT1 (MALT1 paracaspase)
- MAP3K1 (mitogen-activated protein kinase kinase kinase 1)
- MAP4K3 (mitogen-activated protein kinase kinase kinase kinase 3)
- MIR186 (microRNA 186)
- MOB1A (MOB kinase activator 1A)
- MRPL13 (mitochondrial ribosomal protein L13)
- MSH2 (mutS homolog 2)
- NAA50 (N-alpha-acetyltransferase 50, NatE catalytic subunit)
- NADK2 (NAD kinase 2, mitochondrial)
- NBPF11 (NBPF member 11)
- NET1 (neuroepithelial cell transforming 1)
- NIPSNAP3A (nipsnap homolog 3A)
- NRIP1 (nuclear receptor interacting protein 1)
- NUS1 (NUS1 dehydrodolichyl diphosphate synthase subunit)
- NUS1P3 (NUS1 pseudogene 3)
- NXF3 (nuclear RNA export factor 3)
- OLIG1 (oligodendrocyte transcription factor 1)
- PEX1 (peroxisomal biogenesis factor 1)
- PGGT1B (protein geranylgeranyltransferase type I subunit beta)
- PLA2G7 (phospholipase A2 group VII)
- PLS1 (plastin 1)
- PP12708
- PRELID3B (PRELI domain containing 3B)
- PTAR1 (protein prenyltransferase alpha subunit repeat containing 1)
- PTGR2 (prostaglandin reductase 2)
- PWAR5 (Prader Willi/Angelman region RNA 5)
- QPCT (glutaminyl-peptide cyclotransferase)
- RAB8B (RAB8B, member RAS oncogene family)
- RBAK (RB associated KRAB zinc finger)
- RBM26-AS1 (RBM26 antisense RNA 1)
- RNASE2 (ribonuclease A family member 2)
- RNASE4 (ribonuclease A family member 4)
- RPS4Y1 (ribosomal protein S4 Y-linked 1)
- S100Z (S100 calcium binding protein Z)
- SENP7 (SUMO specific peptidase 7)
- SGPP1 (sphingosine-1-phosphate phosphatase 1)
- SIGLEC17P (sialic acid binding Ig like lectin 17, pseudogene)
- SKIC3 (SKI3 subunit of superkiller complex)
- SLC25A43 (solute carrier family 25 member 43)
- SLC35A5 (solute carrier family 35 member A5)
- SLC39A6 (solute carrier family 39 member 6)
- SP4 (Sp4 transcription factor)
- SRI (sorcin)
- STARD4 (StAR related lipid transfer domain containing 4)
- STK26 (serine/threonine kinase 26)
- STYX (serine/threonine/tyrosine interacting protein)
- SYNC (syncoilin, intermediate filament protein)
- TFEC (transcription factor EC)
- TMED2 (transmembrane p24 trafficking protein 2)
- TMEM170B (transmembrane protein 170B)
- TMX1 (thioredoxin related transmembrane protein 1)
- TNF (tumor necrosis factor)
- TNNT1 (troponin T1, slow skeletal type)
- TP53I3 (tumor protein p53 inducible protein 3)
- TXLNGY (taxilin gamma Y-linked (pseudogene))
- USO1 (USO1 vesicle transport factor)
- USP3-AS1 (USP3 antisense RNA 1)
- USP9Y (ubiquitin specific peptidase 9 Y-linked)
- VMP1 (vacuole membrane protein 1)
- WASHC4 (WASH complex subunit 4)
- XRN2 (5'-3' exoribonuclease 2)
- ZC3H11A (zinc finger CCCH-type containing 11A)
- ZFR (zinc finger RNA binding protein)
- ZNF141 (zinc finger protein 141)
- ZNF146 (zinc finger protein 146)
- ZNF204P (zinc finger protein 204, pseudogene)
- ZNF257 (zinc finger protein 257)
- ZNF283 (zinc finger protein 283)
- ZNF441 (zinc finger protein 441)
- ZNF883 (zinc finger protein 883)
- ZNG1F (Zn regulated GTPase metalloprotein activator 1F)

Study: GSE58208
